# MDN1

Organism: Homo sapiens
Source: Harmonizome dataset LINCS L1000 CMAP CRISPR Knockout Consensus Signatures
Set type: gene perturbation
Association: gene-gene associations by differential expression of gene A following perturbation of gene B
Measurement: gene expression by L1000 assay

MDN1, midasin homolog (yeast).  (NCBI Entrez Gene Database, 23195)

Increased expression (249):
TIMM22, PLAAT3, HTRA1, H2BC12, PLK2, GADD45A, PTK2B, PEG10, CHAC1, CTSD, CXCL9, RND3, HMOX1, RGS4, SLC38A1, CXCL10, TFPI2, ZNF91, CXCL13, DNAJA3, STC2, MIR22HG, FTH1, MBL2, G0S2,
GAS6, AMIGO2, MMP9, H2BC5, FIS1, TNFRSF12A, COMP, AMOTL2, SPRED2, TNFRSF10B, H2AC6, H1-2, RFTN1, DDAH1, LRRC17, ASS1, MXRA7, TAX1BP3, FST, AKAP8, BASP1, DKK1, TRIM8, SERPINB8, EFNB2,
SMURF2, TSPAN4, PRKAR2B, TPSAB1, PENK, ADAMTS1, SPRY2, MVP, SGK1, CHI3L1, RPS27L, GNG11, REXO2, VEGFC, IER5, SNAI2, NRCAM, MYBL1, SLC20A1, POLR2L, SMAD7, DYNLL1, ADAM9, MMP1, GPNMB,
KRT23, ARHGAP29, SKIC2, SOX9, EGR1, LOXL2, CCND1, GSTM3, PFN2, ASNS, NEAT1, PHLDA2, BIK, LMNA, ATP5MJ, CADM1, RHOD, MICAL2, LGALS3, GPX1, AKR1B1, PLAAT4, IPO13, DUSP5, SEMA3C,
FHL2, CILP, YRDC, ENTPD4, LIF, FNDC3B, SERPINB2, PLD3, SLC35D1, NCDN, CEBPB, TNIP1, TNFRSF25, ANXA3, MAPKBP1, IFI6, RGS16, TRAPPC6A, MET, TIMP1, PDPK1, FBN2, UCHL1, EMP3, PRKRIP1,
EPHA2, CD22, WASL, PRKCI, ATF3, TAF10, MYC, GPX3, NXN, BBX, KLF5, LPAR1, OSBPL3, DNAJB2, CDV3, SCAND1, PPP1R14B, IFI27, LDOC1, GALNT1, ZBTB38, ZMAT3, ATP2B1, MEIS1, SPINK1,
INPP4B, IL32, PDE4DIP, SYNE1, VTCN1, CKM, POLR2D, MAB21L1, SCGB2A1, ZNF593, CDKN1A, ALDH2, IFRD1, EMC6, BEX3, NUPR1, ANKRD11, DDIT3, SCGB1D2, SFRP4, TSPO, C3, TUFT1, DNAJC2, NCF1C,
PILRB, COL9A2, GMPR, FADS3, LRPAP1, PFKM, CXCL14, CCNG2, ZNHIT1, ATP6V1D, NPC2, TNS3, DRAP1, AREG, CAPN3, SH3BP4, GOLGA8A, UGDH, MAMLD1, SLC31A2, DAB2, QSOX1, GNA11, KRAS, VEGFA,
LARP6, FOXD1, PLAUR, SNHG32, CFB, PXDC1, GBE1, JMJD6, LGALS4, PLIN1, BTF3P11, MYL11, CRYAB, GEM, AGRN, CPSF4, GPRC5A, ATP2B2, TPM1, CCL19, PPP1R15A, LY96, KRT7, PITX3, PLEKHM1,
ALAS1, GLA, UTP3, ARHGAP22, WTAP, ZNF395, DUSP7, GGT1, PKM, CD320, TNNT1, INHBB, CLCN4, IGFBP6, IRF7, PRSS3, OXA1L, RABGGTB, AK1, PABPC4, EHD1, AGAP1, ARHGEF2, NAA15

Decreased expression (248):
S100A7, HBB, SERPINB3, PAK1, SSBP2, NELL2, AQP3, LY6D, SPRR3, PCSK1, NTS, SERPINB4, CEACAM5, PTPRZ1, SPRR1B, XPO7, IMPA2, KRT15, PRDX2, KRT13, LGALS13, GAPDH, ID4, NTRK2, RRM2,
HS2ST1, PTPRN2, GPM6B, SLC27A2, POLE2, ASF1B, FGFR3, AKR1B10, RFC5, UQCRC2, SRSF1, DHRS3, TAF9B, HEY1, MKI67, PBX1, NUDT21, CETN2, CCNA2, GRIA2, TFPI, SMC1A, SPINK5, MAP7, NUSAP1,
KRT6A, MAGEA3, SNX10, CARMIL1, ALDH5A1, PDE4B, OIP5, SCGB1A1, LAMA4, TRH, CD99, WNT5A, KIF20A, RBBP4, S100P, NID1, MAP2K6, SET, DLGAP5, SPRR2B, GSTA4, IFI16, COG7, A2M, SPRR1A,
HOPX, MDFIC, GINS2, CRABP2, ALDH1A2, RAB25, BRCA1, CES1, MAN1A1, MAGEA12, SLC22A4, TFDP1, GDI2, CNOT8, MYO1C, CHRDL1, MFSD6, CAPRIN1, TMEM100, AKAP7, TNFSF13B, CPOX, NR2F1, SERPINA3, SPC25,
SCAMP1, ABCG2, CEACAM6, ANOS1, GALNT12, RBMX, TUBB2A, MYBL2, TPX2, FGF13, SERPINA1, TCIM, CSTA, ASH2L, KYNU, WASF2, RNASEH2A, ALDH1A1, CARHSP1, LIG1, SFTPA2, ADCY3, RHOA, MMP12, SPARC,
NEBL, MACF1, ALDOC, YWHAQ, HMMR, PEX2, TRIP13, SRP72, SLC39A8, DCTN4, CDH3, NREP, EPHX3, BCLAF1, PRIM1, ZNF207, CLDN10, HS3ST1, ANKS1B, BUB1, DCLK1, STON1, NDN, IL27RA, MSH2,
TXNIP, DSG3, ASF1A, FKBP5, DPYD, PTBP3, BIRC5, GNA14, MAP3K5, CD93, SORD, RTN1, OLFM1, NFATC3, LPAR6, CD200, RARRES1, CDCA3, NDC80, FTO, FANCL, CD40, MCM10, MCM5, ILF2,
SERPINB6, CXADR, GRAMD1C, TRMT5, TSPAN6, CANX, PLCB1, SYT1, KLHL23, LYPD3, PIR, ANP32A, KIF15, ST6GAL1, AQP1, CDC42EP4, NEK2, SFTPC, NQO2, SELENOP, EML4, HPGD, CLCA2, RAPGEF5, PSMC3,
RAD51AP1, CHN1, ATP5F1B, LASP1, PSMB3, CH25H, PLD1, ABHD10, EXOC5, SCNN1A, DHRS11, MATR3, CPT1A, ETFB, EPCAM, EXO1, NCAPD2, PER3, CCT4, IDH2, PRF1, F3, HEPH, SERBP1, MPO,
DTWD1, FAXDC2, NDNF, CAVIN2, FABP4, WDHD1, IFT52, ENO1, PRKACB, CASP1, MAGI2, XRCC5, PON3, TIA1, PRKDC, MAL, FOXM1, S100A9, SERPINB9, ALDH1A3, CPE, GASK1B, DMD

Link: https://ncbi.nlm.nih.gov/gene/23195
